ADNP DEFICIENCY  NULL MUTATION MOUSE GSE4068 CREEDSID GENE 719 UP
Mus musculus (genes given as human orthologs), ChEA3 benchmark signatures

Content: genes that go up after a single transcription factor is knocked out, knocked down or overexpressed (GEO study)

Genes (180):
EIF4A2, ATP6V0C, MTM1, HYAL2, RPS23, SLC7A9, S100A11, IGFBP2, DAB2, APOE, FMR1NB, H19, RPL26, COQ7, FAU, RPL8, TRIM6, RPL35A, LGALS2, RPL15, ACTG1, COPA, GPX3, CTSL, PLOD2,
COL1A2, RPL27, FYRD1, RPL23A, CSTB, IFITM2, TTR, RPL23, ADNP, UBR5, PPP4C, TCEAL9, S100G, RPL34, CITED1, SNX3, RPL37A, PDHA1, PLP2, ATP6V1F, RPS9, PIGQ, GCSH, APRT, PGK1,
TNKS2, BNIP3L, PKM, STX7, EIF3F, SLC2A3, RPLP2, STC2, APOM, EIF4B, PHLDA2, MORF4L2, AMN, GNPDA1, NPC2, BNIP3, RPL9, TUBA1B, GPC3, SYCE2, GNB1, AFP, NR1I4, UGDH, ACTB,
HK2, ODC1, HEXA, SLC3A2, CTSH, BSG, NACA, CCT2, NDUFV3, RBBP7, RPS26, PDK1, RPS29, PGAM1, PCBD1, CNN2, KRT8, CTSZ, RBP4, RPL14, RPL36, GCAT, MSMO1, CUBN, GMNN,
LAMP1, NPM1, RPL27A, EZR, TDH, SLC16A1, HMGCS1, RPL39, RPL7A, RPL13, GLDC, MRPL23, KRT18, NRK, RPL41, KLHL13, RPL10, FAM162A, MORC4, NHERF1, RPS4XP3, PABPC4, DDIT4, LARP1, RPL36A,
MOGAT2, EIF4A3, APOA2, CLTC, RPS5, RPL28, LDHA, RPLP1, RPS2, SELENOP, RPS17, LIN28A, RPS13, PFKL, ALDOB, IL5, FDPS, CYBA, SCPEP1, MEG3, APOA1, CLDN6, CTSC, SLC2A2, MT1A,
EMB, RPL19, PLAC8, CCT8, SLC2A1, SNHG6, TCFL5, APOB, ALDOA, EGLN1, RPS28, ALDH9A1, TPI1, IGF2, MRTO4, RPS14, IFITM1, BEX4, LGMN, RPS15A, KDM3A, RPS11, APOC2, BEX1, PODXL,
PMP22, MT2A, AJUBA, IMPDH2, VPS26A
